Organism: Homo sapiens
Source: CM4AI KOLF21J CRISPRi Gene Perturbation Atlas, Harmonizome

Up-regulated genes (240):
PTGS1, TRIM15, SERINC4, SPATA31H1, SNX1, NME7, KCNAB3, PLK4, VWC2L, ZIC3, THSD8, FAM90A1, KCTD19, BCL2L15, GUCY2D, RAD21L1, FATE1, PIH1D2, LANCL3, CD86, GIT2, ARGFX, ICAM4, CD48, GCNT3,
TM2D1, ZXDC, STARD6, RTN4RL1, PDZD9, CCDC152, BTNL8, UBE2H, TGM6, CTSS, EID2, MRGPRX3, BRINP2, AOC1, C1orf162, PCDHGA9, HSPA1L, CD52, H3C14, CACYBP, AANAT, CYP3A43, MS4A7, USP9X, ANKRD63,
HCRTR1, CRIP1, HGF, ABHD15, ACSM1, FAM178B, ABCA13, NTSR1, GABRB1, SMCO2, CFAP20, IL11RA, PNMA1, SRMS, LSP1, SGSM1, ETV7, BPIFC, PIWIL2, NSG2, ZNF740, FGF18, EPO, CPA2, RIMBP2,
TMEM179, SOX30, IFNLR1, GABARAPL2, GH2, KCTD1, UCP3, S100A2, SOSTDC1, SVEP1, SPEF1, TGM3, SLC26A4, DNAJC5B, GFI1B, GABRA1, RIIAD1, GLRA1, FCMR, FOXL2, FERMT3, PAX7, GPR83, OTOP1, OC90,
LIX1, ETNPPL, LSMEM1, MAGEB2, C22orf15, SYTL3, FUT6, SLC17A8, IRF5, RUNDC3A, MORF4L1, SLC22A11, GRAP2, TSKS, NMUR1, ST7L, ZNF99, IL5, SERPINB9, HBA1, DYDC1, OVOL1, MAGEA2, CCR10, CPO,
KIF11, UBE2QL1, TTLL13, VSIR, GABRD, COLEC10, ELAVL4, HSD17B1, LYPD5, AZU1, CD22, RAB36, FAM78A, FRG1, TFF3, FOSL2, CTSF, ZC3H12A, SYCP2, HES4, FAM151A, GPAT2, CSNK2A3, HPX, KCNT1,
PPP1R14D, RXRA, CCR6, ACTR3C, NCOA7, TACSTD2, H2BK1, LAMA5, TTC36, EPHA7, PLA2G10, TCAP, RETNLB, OR51I2, S100A14, SAMD8, HGD, ACP5, B3GNT8, ZNF534, GEM, WNT3A, GPR17, SIX1, MED14,
SCNN1B, HAPLN2, HPGDS, EMP1, ENTPD2, MMRN2, CORO6, MEIS2, TBP, SLC6A12, IPMK, NOS1, LRFN1, IL1R1, HCN2, SVOP, ADAD2, JAKMIP1, OR1A1, SP6, KHDC3L, ADRA1B, MYBL1, SNX20, GPR35,
FZD1, FIBIN, ENO3, MYEOV, SCUBE2, F7, TMEM176A, KPNA6, GPX6, GJB3, CD27, FLRT3, RTN4R, PGM5, RIPPLY2, KLHL34, DUSP15, CCNB2, TRIM38, SULT1C3, FBXO40, PCDHGC3, CLCF1, SLC22A8, TRPC5,
WDR1, CASC3, ERICH6B, HHATL, CHTF18, GPR85, ASB12, LIF, RSPH1, MORN5, C9orf43, FCER1G, APLN, TBC1D3I, LAPTM5

Silenced gene: BICDL1
